Organism: Homo sapiens
Source: Enrichr library LINCS L1000 Chem Pert
Set type: genes differentially expressed after treatment with a drug or compound
Resource: https://clue.io/

Up-regulated or higher (142):
- ABI2 (abl interactor 2)
- ACOX1 (acyl-CoA oxidase 1)
- ACTG1 (actin gamma 1)
- ACVR2B (activin A receptor type 2B)
- ADCYAP1 (adenylate cyclase activating polypeptide 1)
- AKR1C2 (aldo-keto reductase family 1 member C2)
- AKR7A2 (aldo-keto reductase family 7 member A2)
- ALAS1 (5'-aminolevulinate synthase 1)
- ALDH7A1 (aldehyde dehydrogenase 7 family member A1)
- AMDHD2 (amidohydrolase domain containing 2)
- ANGEL2 (angel homolog 2)
- ANKMY1 (ankyrin repeat and MYND domain containing 1)
- ANKRA2 (ankyrin repeat family A member 2)
- APBB2 (amyloid beta precursor protein binding family B member 2)
- APEH (acylaminoacyl-peptide hydrolase)
- APMAP (adipocyte plasma membrane associated protein)
- APOE (apolipoprotein E)
- ARHGAP28 (Rho GTPase activating protein 28)
- ARHGEF18 (Rho/Rac guanine nucleotide exchange factor 18)
- ARSD (arylsulfatase D)
- ASIP (agouti signaling protein)
- ATP6AP2 (ATPase H+ transporting accessory protein 2)
- ATP6V0A2 (ATPase H+ transporting V0 subunit a2)
- ATXN2L (ataxin 2 like)
- BABAM2 (BRISC and BRCA1 A complex member 2)
- BATF (basic leucine zipper ATF-like transcription factor)
- BAX (BCL2 associated X, apoptosis regulator)
- BCL7C (BAF chromatin remodeling complex subunit BCL7C)
- BHMT2 (betaine--homocysteine S-methyltransferase 2)
- BMP15 (bone morphogenetic protein 15)
- BNC2 (basonuclin zinc finger protein 2)
- CA12 (carbonic anhydrase 12)
- CACNA1D (calcium voltage-gated channel subunit alpha1 D)
- CAMK2B (calcium/calmodulin dependent protein kinase II beta)
- CARD10 (caspase recruitment domain family member 10)
- CCDC144A (coiled-coil domain containing 144A)
- CCNA1 (cyclin A1)
- CCNA2 (cyclin A2)
- CCND2 (cyclin D2)
- CDC14B (cell division cycle 14B)
- CDKN2A (cyclin dependent kinase inhibitor 2A)
- CDS2 (CDP-diacylglycerol synthase 2)
- CEP68 (centrosomal protein 68)
- CFH (complement factor H)
- CLDN18 (claudin 18)
- CLEC4A (C-type lectin domain family 4 member A)
- CLU (clusterin)
- COL1A1 (collagen type I alpha 1 chain)
- COPS7B (COP9 signalosome subunit 7B)
- COPS8 (COP9 signalosome subunit 8)
- CRH (corticotropin releasing hormone)
- CRISP1 (cysteine rich secretory protein 1)
- CTNNA1 (catenin alpha 1)
- CTNNAL1 (catenin alpha like 1)
- CXCL5 (C-X-C motif chemokine ligand 5)
- DCAF11 (DDB1 and CUL4 associated factor 11)
- DDB1 (damage specific DNA binding protein 1)
- DLGAP2 (DLG associated protein 2)
- DNASE1L3 (deoxyribonuclease 1L3)
- DNMT3L (DNA methyltransferase 3 like)
- DPM2 (dolichyl-phosphate mannosyltransferase subunit 2, regulatory)
- DPT (dermatopontin)
- DST (dystonin)
- DSTNP2 (DSTN pseudogene 2)
- EDA (ectodysplasin A)
- EDEM3 (ER degradation enhancing alpha-mannosidase like protein 3)
- EI24 (EI24 autophagy associated transmembrane protein)
- ELK1 (ETS transcription factor ELK1)
- EMC8 (ER membrane protein complex subunit 8)
- EMG1 (EMG1 N1-specific pseudouridine methyltransferase)
- ENPP1 (ectonucleotide pyrophosphatase/phosphodiesterase 1)
- ENSA (endosulfine alpha)
- EPS8L1 (EPS8 signaling adaptor L1)
- ESYT1 (extended synaptotagmin 1)
- ETV2 (ETS variant transcription factor 2)
- ETV5 (ETS variant transcription factor 5)
- EXOG (exo/endonuclease G)
- FAM168A (family with sequence similarity 168 member A)
- FAM182B (family with sequence similarity 182 member B)
- FAM234B (family with sequence similarity 234 member B)
- FAS (Fas cell surface death receptor)
- FBXO24 (F-box protein 24)
- FEZ2 (fasciculation and elongation protein zeta 2)
- FOSL2 (FOS like 2, AP-1 transcription factor subunit)
- FOXN3 (forkhead box N3)
- GALR2 (galanin receptor 2)
- GBE1 (1,4-alpha-glucan branching enzyme 1)
- GHR (growth hormone receptor)
- GOLGA1 (golgin A1)
- GRM1 (glutamate metabotropic receptor 1)
- GSTM1 (glutathione S-transferase mu 1)
- GTF2E2 (general transcription factor IIE subunit 2)
- GTF2F1 (general transcription factor IIF subunit 1)
- GTPBP8 (GTP binding protein 8)
- H2AX (H2A.X variant histone)
- HEG1 (heart development protein with EGF like domains 1)
- HIGD1B (HIG1 hypoxia inducible domain family member 1B)
- HLA-DRA (major histocompatibility complex, class II, DR alpha)
- HLA-F-AS1 (HLA-F antisense RNA 1)
- HMGXB4 (HMG-box containing 4)
- HMOX2 (heme oxygenase 2)
- HSPA4 (heat shock protein family A (Hsp70) member 4)
- HTR5A (5-hydroxytryptamine receptor 5A)
- IL16 (interleukin 16)
- IPO13 (importin 13)
- ITGA2 (integrin subunit alpha 2)
- ITGA2B (integrin subunit alpha 2b)
- LMO4 (LIM domain only 4)
- MACROH2A1 (macroH2A.1 histone)
- MEST (mesoderm specific transcript)
- MIA2 (MIA SH3 domain ER export factor 2)
- MPIG6B (megakaryocyte and platelet inhibitory receptor G6b)
- NAXD (NAD(P)HX dehydratase)
- NPM1 (nucleophosmin 1)
- ORC1 (origin recognition complex subunit 1)
- PACSIN3 (protein kinase C and casein kinase substrate in neurons 3)
- PATJ (PATJ crumbs cell polarity complex component)
- PGM1 (phosphoglucomutase 1)
- PLS1 (plastin 1)
- PNLIPRP2 (pancreatic lipase related protein 2 (gene/pseudogene))
- PPP6R1 (protein phosphatase 6 regulatory subunit 1)
- PROS1 (protein S)
- PTGES (prostaglandin E synthase)
- PTK2B (protein tyrosine kinase 2 beta)
- PTPN12 (protein tyrosine phosphatase non-receptor type 12)
- PTPRF (protein tyrosine phosphatase receptor type F)
- RENBP (renin binding protein)
- RMC1 (regulator of MON1-CCZ1)
- SDHAF3 (succinate dehydrogenase complex assembly factor 3)
- SEPTIN6 (septin 6)
- STUM (stum, mechanosensory transduction mediator homolog)
- TAF1A (TATA-box binding protein associated factor, RNA polymerase I subunit A)
- TCP11L1 (t-complex 11 like 1)
- TDRD3 (tudor domain containing 3)
- THAP12 (THAP domain containing 12)
- TMEM230 (transmembrane protein 230)
- TRAPPC11 (trafficking protein particle complex subunit 11)
- TRIM2 (tripartite motif containing 2)
- URI1 (URI1 prefoldin like chaperone)
- VCAM1 (vascular cell adhesion molecule 1)
- VWA7 (von Willebrand factor A domain containing 7)
- XK (X-linked Kx blood group antigen, Kell and VPS13A binding protein)

Down-regulated or lower (235):
AAK1, AASDHPPT, ACOT13, ACTB, ACTR2, ACTR5, ADAM5, ADAMTS9, ADCY1, ADGRE3, ADRB3, AKR1C1, AKTIP, ALMS1, ALOX12, ALX3, AMD1, AMH, ANKHD1, ANKRD12, ANKRD13C-DT, ANKRD2, ANKRD27, ANXA3, ANXA5,
AP1M2, APAF1, APOBEC3G, APPBP2, ARB2A, ARHGAP26, ARHGAP35, ARHGDIB, ARHGEF40, ARHGEF6, ARL1, ARL3, ARMC8, ARSB, ASB1, ASGR1, ASGR2, ASNS, ATP5MJ, ATP6AP2, ATP6V1A, ATP6V1D, ATP8B4, ATRX, AURKA,
B3GALT1, BAD, BCKDK, BCL2L10, BCL6, BICD2, BIN1, BLOC1S1, BMP7, BOP1, BRAP, BTN3A1, BUB1B, C22orf31, C2CD2, C3, C7, CACNG1, CACNG2, CAMK2G, CAPN1, CASK, CBS, CBX3, CCDC81,
CCL18, CCL5, CD207, CD47, CD84, CDC16, CDH18, CDHR5, CDKL5, CDV3, CES3, CHRNA4, CHRNA6, CIRBP, CLDN9, CLIC3, CNOT4, COA1, COL10A1, COL4A6, COL5A1, COMT, CROCC, CYLD, CYTH1,
DAXX, DBN1, DCAKD, DDOST, DDX3X, DEGS1, DGKA, DLX4, DMAC2L, DNAJA2, DNAJC6, DPP6, DSCC1, DTNA, DUSP3, DUSP4, DYNC1I1, EED, EHBP1, ELMO1, ENOPH1, EPHA4, EPHB1, EPO, EPRS1,
FAM13A, FBXW4P1, FERMT2, FGF18, FGFR2, FOLH1, FPGT, FRAT1, FRAT2, FUBP1, FUS, G6PC2, GABRA5, GABRG2, GAS7, GFI1B, GK, GLRX, GMIP, GNAS, GNPDA1, GORASP2, GPATCH3, GPD2, GPR161,
GPX7, GTF2A1, GUCA2B, GUCY1A2, H2AC4, H2AC6, H2AC8, H2AZ2, H2BC5, H3C8, HEMK1, HILPDA, HLF, HLTF, HNRNPC, HOMER3, HOXC4, HROB, IFNA2, IKBKE, ITGB5, JMJD6, JPT2, KHDC4, KNG1,
LINC01565, LSR, MNAT1, MRM2, MTCL1, NCK2, NENF, NPEPL1, NUDT21, OGT, OXCT1, PAFAH1B1, PCLAF, PCM1, PHKB, PKLR, PMS2P3, PPP1R13B, PPP1R14B, PTPRC, PUF60, RBM15B, REEP4, RFC2, RFX5,
RGS10, RLBP1, RPN1, RTL10, SGF29, SH3BP5, SHB, SIKE1, SLC19A4P, SLC3A2, SMNDC1, SOX11, SPTAN1, STAT5B, TCERG1, TFDP1, TIMM17B, TMEM267, TOP2A, TP53BP2, TRAM2, TRAPPC6A, TRIB1, TSPAN4, TUBB6,
TXNL4B, UBE2L6, UTP25, VPS72, WASF3, WDR83OS, WIPF2, XBP1, ZC2HC1C, ZRSR2

Gene list: CPC006 HCC515 24H-hdac6 inhibitor isox-10.0
